Set: FOSL1
Species: Homo sapiens
Database: Harmonizome dataset CM4AI KOLF21J CRISPRi Gene Perturbation Atlas
Description: FOS-like antigen 1. The Fos gene family consists of 4 members: FOS, FOSB, FOSL1, and FOSL2. These genes encode leucine zipper proteins that can dimerize with proteins of the JUN family, thereby forming the transcription factor complex AP-1. As such, the FOS proteins have been implicated as regulators of cell proliferation, differentiation, and transformation. Several transcript variants encoding different isoforms have been found for this gene. [provided by RefSeq, Jul 2014] (NCBI Entrez Gene Database, 8061)
Set type: gene perturbation
Association: gene-gene perturbation associations by differential expression of gene A following perturbation of gene B
Measurement: gene expression by RNA-seq

Increased expression (234):
PCDHA2, CARD18, SCGN, DUXA, PGAM4, ZNF662, IL5RA, EPB42, SLC22A13, OLIG1, SLC30A2, DNAJC5G, INHBB, CD6, LIPK, DNMT3L, TBX20, SLC22A10, MEP1B, GPR4, PLVAP, GJA9, LAPTM5, CST11, GYPB,
GPR26, MPL, CAPS, LGALS4, RNF133, CLEC14A, PRR29, ABCA6, ADCYAP1, CYP4A22, KIAA1755, TAS2R13, HBD, C1GALT1C1L, CA6, CA1, NCKAP1L, PTGER2, CACNG1, TDRD6, SLC28A3, CD68, MAGED4, TMEM121, RNASE6,
LOC107986837, SLC2A5, PROX2, WDR64, TREX2, GPR37L1, UGT2B4, TBX10, CSAG1, IL16, GPR85, FMO2, FIMP1, TMIGD1, EXOC1L, CIMAP1B, H1-8, DUSP29, RNF227, EIF2S3B, PTH1R, OTOS, ST6GALNAC2, GPR35, LRRC73,
LRRC71, HAPLN2, UROC1, C10orf67, SLC22A25, DAO, TNFRSF19, NXPE4, CLDN2, PCDHB13, PTPRH, IL5, TPTE, GZMM, PABPC1L2A, TAS1R1, C6, C7orf57, GJD3, SPDYC, PIWIL3, C1QTNF8, ZNF257, TBX3, PRB4,
SLC6A13, CCL24, TPPP3, MORN5, APOD, CEACAM16, CALML6, ECM1, GPR12, IP6K3, GPR62, FAM25C, EPX, POTEI, CTSS, POTEE, SLC6A20, SLC4A1, CT55, GRIN1, F2RL3, PCDHGA4, HPX, MUC15, PRR23A,
TEKT2, C20orf144, CHRNA2, AQP6, S100A14, C8G, PRR35, TAAR6, CEBPE, DNAH12, EDN1, ADGRD1, ITGAD, SPNS3, SLC36A2, BPIFC, HEPN1, PADI1, ZPLD1, BCL2A1, NXF3, KCNK15, OR52N5, NLRP14, CEACAM20,
ZNF648, NEUROD1, NPC1L1, CCNO, TMEM156, CHAT, PRAP1, LAMB4, CXorf49C, OR14A16, GRAPL, SIGLEC11, MAGEA12, SMPD1, ZNF831, GDPD3, KRTAP13-4, GDA, KCNJ4, EXOSC7, LECT2, CCDC121, ADM5, ZFP28, CLDN18,
FOXA2, TMEM208, WASHC5, STARD5, RNASEL, DGKH, PCDHB14, SLC6A16, CIB2, KATNA1, TCN2, UAP1L1, NAV1, MOG, POLR3A, SYTL1, PRKD1, SLC7A6OS, MRPL48, MSRB2, STMN1, BNIP1, SLC25A40, TSPAN5, CENPU,
PAH, CRYBA1, PNMA6F, KLHL6, MMS19, NIPA1, CAPN2, CLRN2, TEX15, EIF2S2, EXOSC8, KLHL7, GABRA3, MT1E, ZER1, CCDC38, CDH10, NUDT4, RNASET2, SURF1, NEK11, JAK1, UBXN4, OLFM1, PXMP2,
SLC2A12, GALK1, ACADVL, TPH1, GAL3ST3, OTUB1, CBR1, RPL24, TUBG1

Decreased expression (112):
SCT, AQP3, YPEL4, GRHL1, ANXA9, LRRC39, GPR22, GPD1, MFAP4, C3, ARHGEF38, TMEM191B, WFDC1, LOC124900192, POF1B, AKAP14, CD8A, AMER2, KCNK2, FBXO40, ADIRF, IMPG2, SMPD3, SFTA2, WNT4,
ESPNL, C11orf42, SLC2A2, LHX2, SAMD7, ITGB3, TSPAN8, PIRT, DUSP8, PCDHGB1, CNNM1, SEMA4F, EEIG1, CLIC2, ANKFN1, OR2AG2, VSTM2B, NTNG2, BAALC, NOVA1, C1RL, DLGAP3, PRMT3, INPP5E, FSCN3,
RUMY3, GALNT14, HCN2, DGAT2, OTOA, MUC19, MYO18B, NAP1L5, ZNF518A, COL1A1, SSNA1, DDX46, IP6K1, HIPK2, LRRC3B, POMT1, CREB1, ZBTB7C, MUS81, VOPP1, SLC35A3, RAPGEF3, FICD, AEBP1, PLXND1,
MARCHF8, TRAPPC10, MEAK7, IFNGR2, ELAPOR1, SAE1, IRAK1, CSNK1G1, CGAS, ENDOV, AAAS, TIGD2, CEBPZOS, PRSS27, FAM3C, CFAP144, SPON2, TTC27, NFKBIZ, BIK, FES, SLC17A7, TSLIG2, SMG1, TMEM221,
QSOX1, FGFR4, SLX9, TBC1D23, INTS8, SMAD2, COL24A1, AKAP13, CARD19, HACE1, CHMP1A, TTC21B
